Gene list: LJP006 HA1E 24H-CGP-60474-10
Species: Homo sapiens
Database: Enrichr library LINCS L1000 Chem Pert
Set type: genes differentially expressed after treatment with a drug or compound
Resource: https://clue.io/

Up-regulated or higher (187):
A2M, ABCA1, ABCG1, ADAM28, ADAMDEC1, ADD3, ADH1B, AIF1, ALDH5A1, ANGPTL2, ANXA4, APOE, ARHGAP25, ARL4C, ASAH1, ASPN, BCL11A, BHLHE41, BLNK, C1QA, C1QB, C1S, C3, CA2, CCL5,
CCL8, CCR2, CD302, CD3D, CD44, CD74, CD84, CDC50B, CFD, CFH, CFI, CHI3L1, CILP, CLEC10A, CLEC2B, CLEC7A, CLIC2, COL10A1, COL1A2, COL3A1, COL5A2, COL6A1, COL6A2, COL6A3, CP,
CPE, CPM, CRABP1, CSF1R, CSTA, CTSK, CXCL10, CXCL9, CXCR4, DCN, DENND1B, DHRS3, DPYD, DUSP4, EGFL6, EGR1, ENPP2, EPCAM, EPHX1, ERBB4, F13A1, FBP1, FCER1G, FCGR1BP, FEZ1,
FGFR2, FGL2, FPR3, FST, GLT8D2, GNLY, GPNMB, H1-2, HLA-DPA1, HLA-DQA1, HLA-DQB1, HSD11B1, HTRA1, IDO1, IDS, IFITM1, IGSF6, IL1B, IL1R1, INAVA, ISYNA1, ITM2A, JAG1, KCNJ15, KCNJ2,
LAMA4, LAMP2, LAMP3, LPAR6, LRRC17, LTBP1, LYZ, MAN1C1, MDFIC, MEF2C, MMP9, MXRA5, NID1, NID2, NR4A2, NT5E, OBSL1, PCOLCE, PDGFRA, PEG3, PERP, PLAAT4, PLLP, PLTP, PLVAP,
PLXNA1, POSTN, PPT1, PRKAR2B, PRSS16, PTGER4, PTGS1, PTN, PTPRC, RGCC, RGS1, RGS16, RNASET2, SAT1, SCG5, SCGB1D2, SCGB2A1, SCPEP1, SEL1L3, SELENOP, SEMA4A, SERPINA1, SERPINF1, SERPING1, SFRP4,
SLAMF8, SLC5A3, SNAI2, SOX2, SPARCL1, SPDEF, SPON1, SPON2, SPRY1, SSPN, ST18, ST6GALNAC2, STC1, STON1, SULF1, TCF4, TCTN1, TF, TFAP2A, THBS2, TMEM158, TMEM231, TMPRSS3, TMT1A, TNFSF10,
TNS3, TPP1, TREM2, TUSC3, TWIST1, TYROBP, VAV3, VNN1, VTCN1, XIST, ZNF264, ZNF331

Down-regulated or lower (60):
EIF5A, MRPS2, PLIN2, PHB1, SRSF3, DNAJB1, HK1, EIF4E, TUBB3, LBR, PCNA, RPL36AL, STMN1, ALCAM, ADGRG2, TXNDC9, SACS, HMGCS1, CXCL14, TUBB4B, SYNCRIP, ARPC5L, SHOC2, ATP1B1, ABL1,
SLC7A1, IGFBP4, NPY1R, TCIM, TPM1, IDI1, AURKA, CCNA2, NNMT, CDH2, TRAPPC3, RAD23B, LDLR, TMEM100, HSPA8, GRSF1, LASP1, HSPB8, SLC16A3, TBC1D4, CRISPLD2, DKK1, PSMG1, DERA, TIMM9,
HMOX1, HDAC2, CYP1B1, UBE2I, USP1, EMP3, SCAND1, NPY, CENPA, MSMO1
